Gene set: Hnf4a NULL MUTATION mouse GSE3116 sample 850
Species: Mus musculus
Database: Enrichr library Gene Perturbations from GEO
Study: GSE3116
Set type: genes differentially expressed after knockdown, knockout, mutation or overexpression of the named gene
Resource: http://www.ncbi.nlm.nih.gov/geo/

Up-regulated or higher (274):
Pgk1, Rpl17-ps9, Myl9, Csde1, Rpsa, Pfkl, Gm10709, Rpl9, Gm2710, Oaz1-ps, Rplp2, Rpl19, Erdr1x, Meg3, Gm5805, Eef2kmt, Dstn, Ckb, Col4a1, Lgals1, Carns1, LOC100503055, Psg28, Ttc36, Psmd2,
Snrpb, Rpl41, Rpl34, Psme1, Pcna, Crisp2, Hmgcs1, Tpm1, Nop10, Gapdh, Nckap1, Eno1b, Rps7, Mcrip1, Morf4l1, Fcgbp, S100a14, Rps6-ps2, Tpi1, Nupr1, Eif4a1, Sdsl, Fasn, Gm10269, H3f3b,
Rps18-ps6, Rab25, Serpinh1, Stip1, BC094435, Hmgb1, Ppp1ca, Pcdhga10, Morf4l2, Actn4, GM19420, Anxa2, Fau, Rpl10, Bnip3, Gm16374, Rpl17-ps10, 4930571B16Rik, Naca, Rpl3, Fdps, Rpl23a, Ccnd2, Gdf1, Rps25,
Clec2i, Rpl11, Fam98c, Flna, Hsp90b1, Ptbp1, Snrpd2, Lsp1, Rpl21, Bglap2, Supt16, Hsp90ab1, Rassf7, Mal2, Rnf186, Actc1, Eef1a1, Gpi1, Rpl8, Kif3c, Anapc13, Mif, Mcam, Eef1g, Ccn2,
Myadm, Clic1, Rpl37a, Fads1, Uroc1, Tmsb10, Ssrp1, Ifitm3, Morf4l1-ps1, Dync1h1, Anxa13, Mt1, Rps9, Csrp1, Capzb, Ppp2r5d, Rpl18, Kxd1, Ercc2, Ddx17, Kcnk13, Ly6d, Krtap5-1, Rpl14-ps1, Lce1l,
Rps3, Nedd4, Ero1a, Igfbp2, Prom1, Ubn1, Srebf2, Rpl31, Elf3, Zfp322a, Eef2, C1s1, Hgfac, Npm1, Rps15, Tagln, Rps15a, H1f0, Ptprf, Spdef, Actg2, Eif3d, Pkm, Dennd1b, Mki67,
Cdr2l, Pomp, Ltbp4, Srsf5, S100a11, Tubb5, Hspd1, Col9a2, Krt18, Cct7, Nt5dc3, Gne, Tagln2, Ly6a, Cd9, Rpl26, Aldh1a2, Myh9, Myh11, Rps12, Gsdmc, Or5d18, Uba1, Septin9, Sqle,
Agrn, Cdk1, Gm12481, Mtm1, Vcp, Ndufa13, Tcp1, S100a16, Ppp2r1a, Rpl4, Selenow, Ifitm2, Oc90, Rpl39-ps1, Maged1, Fgf16, Dlk1, Rps14, Rpl28, Rplp1, Or8a1b, Rasal1, Fbn2, Cfl1, Zc3h3,
H19, Aldoa, Rln1, Mutyh, Macroh2a2, Tmem14c, Cltc, Gzmf, Col1a1, Mylk, Ube2n, Rps26, Rps5, Psap, Acat2, Krt19, Exd2, Rpl23, Rps24, Cnn1, Itln1, Cnn2, Tuba1c, Gm12508, Rpl36,
Tkt, LOC100044627, Pkmyt1, Atp5mj, Rps3a1, Rplp0, Arpc1b, Gm11847, Tet1, Phpt1, Kmt5c, Rpl7, Rps23, Ddb1, Snrpg, Chst12, Hmga2, Rps6-ps4, Smr3a, Cldn4, Ndrg1, Nat8f5, Myl6, Rpl6, Ywhae,
Acat3, Septin3, Krt7, Anxa8, Rpl36al, Rpl36a, Rps16-ps2, Rack1, Ndrg2, Arpc2, Dnajc8, Hspa5, 5430421N21RIK, Atoh8, Zdhhc8, Rpl35, Scd2, Neat1, Rpl5, Map2k3os, Ybx1, Bex3, Pdia6, Cacna1b

Down-regulated or lower (326):
Abca4, Aco2, Actb, Adamdec1, Adh1, AF366264, Agr2, Ahcy, Akr1a1, Akr1c12, Akr1c13, Aldh2, Aldob, Anxa4, Aoc1, Ap1ar, Ap3s1, Aqp8, Atp12a, Atp1b1, Atp5f1a, Atp5f1c, Atp5f1d, Atp5mc1, Atp5mc3,
Atp5mf, Atp5pb, Atp5pd, Atp5pf, Atp6ap2, AY036118, Bcl9l, Best2, Bsg, Btg1, Ca2, Ca8, Calm1, Calml4, Ccni, Cdc50b, Cdh1, Cdh17, Cdhr5, Cdkn1c, Cdx1, Ceacam1, Cebpa, Chchd10, Chchd2,
Chchd2l2, Chchd7, Cib1, Ckap5, Ckmt1, Clca1, Clec2h, Clec4g, Cmpk1, Cmtm6, Cndp2, Col3a1, Comtd1, Cox5a, Cox5b, Cox6a1, Cox6b1, Cox6c, Cox7a2, Cox8a, Crip1, Cst3, Ctss, Cxcl11, Cyb5a,
Cyc1, Cyp2d26, Cyp3a44, Cystm1, Dazap2, Degs2, Dmbt1, Dynlt1a, Dyrk3, Ebpl, Ech1, Edar, Eif1, Eif3f, Emc2, Epcam, Eps8l3, Fam3d, Fbp2, Fdx1, Ffar2, Fgfr2, Fhl1, Fth1, Fut8,
Gatm, Gde1, Ggh, Cycs, Gm10221, Gm12191, Gm13363, Gm19579, Gm3150, Gm4076, Gm6402, Gm6788, Gm8225, Gm9790, Gna11, Gng10, Golga7, Golm1, Gpa33, Gpha2, Gpr15lg, Gpx1, Gpx3, Grtp1, Guca2a,
Gucy2c, H1f2, H2ac23, H2az1, H2bc22, H2bc4, H3f3a, Hacd1, Hadh, Hadhb, Hao2, Hba-a1, Hbb-b1, Hibadh, Higd2a, Hint1, Hnrnpab, Hnrnpl, Hoxb13, Hsd17b1, Hsd17b2, Ifi30, Ifngr1, Itm2b, Bri3,
Kcna7, Kdelr2, Klf4, Klk1b21, Krt20, Krt8, Lamp1, Lgals4, Lgals6, LOC100503721, LOC100504949, LOC630855, Lrp10, Lypd8, Lypla1, Maoa, Map2k1, MARC2, Mdh2, Mgst2, Mgst3, Mien1, Mpc2, Mptx1, Mrpl20,
Mrpl52, Ms4a8a, Muc13, Muc17, Myl12b, Ndfip1, Ndfip2, Ndufa1, Ndufa6, Ndufab1, Ndufb1, Ndufb10, Ndufb2, Ndufb5, Ndufb6, Ndufb7, Ndufb9, Ndufc1, Ndufs6, Ndufv2, Ndufv3, Noc3l, Nptn, Nrep, Nudt16,
Oat, Pabpc1, Pdcd5, Pdia3, Pfn1, Pgam1, Ggt1, Phgr1, Pla2g10, Plac8, Plagl1, Plcb3, Pld3, Plgrkt, Pof1b, Postn, Ppa1, Ppif, Ppp1cc, Prdx1, Prss32, Psmb4, Ptms, Ptp4a1, Pyy,
RAB1, Rab5if, Rac1, Rasgrf2, Rbm17, Reg4, Rep15, Retnlb, Rfk, Rnase4, Rnaset2a, Rnf128, Rpl13, Rpl22l1, Rpl39, Rps2, Rps20, Rps27a, Rps27l, Rtn4r, S100a10, S100a6, S100g, Saa1, Saa2,
Sar1b, Sds, Scand1, Scin, Scml4, Sdhb, Sec11c, Selenbp1, Selenop, Sem1, Serp1, Sgca, Sgk1, Slc11a2, Slc15a1, Slc25a3, Slc26a2, Slc30a7, Slc35b2, Slc38a2, Slc39a4, Slc40a1, Slc44a4, Slc6a14, Slc7a9,
Smpdl3a, Snx3, Spink1, Spint1, Spint2, Sprr2a1, Sprr2a2, Sprr2j-ps, Sqor, Srp54a, Stard10, Steap4, Sult1b1, Sult1d1, Sval1, Sycn, Tax1bp1, Tbca, Tcf7l2, Tescl, Tff3, Tfg, Tgm3, Tgoln1, Tma7,
Tmbim6, Tmed2, Tmem45b, Tob1, Tomm20, Tsen34, Tspan1, Tspan3, Tst, Ttc23, Tuba1a, Txn1, Txndc5, Ugdh, Ugp2, Ugt2b34, Uqcrb, Uqcrc2, Uqcrfs1, Vapb, Vil1, Vps35, Ywhab, Zfp526, Zg16,
Zmynd10
